Gene list: CPD001 MCF7 24H-brinzolamide-10.0
Species: Homo sapiens
Database: Enrichr library LINCS L1000 Chem Pert
Set type: genes differentially expressed after treatment with a drug or compound
Resource: https://clue.io/

Up-regulated or higher (59):
- AAGAB (alpha and gamma adaptin binding protein)
- ABCA6 (ATP binding cassette subfamily A member 6)
- ACTL7A (actin like 7A)
- ADA (adenosine deaminase)
- ADCK2 (aarF domain containing kinase 2)
- AJAP1 (adherens junctions associated protein 1)
- APOA1 (apolipoprotein A1)
- ARHGAP19 (Rho GTPase activating protein 19)
- ARHGEF10 (Rho guanine nucleotide exchange factor 10)
- ART3 (ADP-ribosyltransferase 3 (inactive))
- ATRAID (all-trans retinoic acid induced differentiation factor)
- ATXN2L (ataxin 2 like)
- AVP (arginine vasopressin)
- BEST2 (bestrophin 2)
- CCR1 (C-C motif chemokine receptor 1)
- CD86 (CD86 molecule)
- CEP104 (centrosomal protein 104)
- CEP85 (centrosomal protein 85)
- CLN8 (CLN8 transmembrane ER and ERGIC protein)
- CPD (carboxypeptidase D)
- CRHR2 (corticotropin releasing hormone receptor 2)
- CROCCP3 (CROCC pseudogene 3)
- DKFZP434C153
- DTNB (dystrobrevin beta)
- EHBP1 (EH domain binding protein 1)
- EIF4E (eukaryotic translation initiation factor 4E)
- EPB41L1 (erythrocyte membrane protein band 4.1 like 1)
- ERBB3 (erb-b2 receptor tyrosine kinase 3)
- ETHE1 (ETHE1 persulfide dioxygenase)
- FAM50A (family with sequence similarity 50 member A)
- FOXM1 (forkhead box M1)
- GAS2 (growth arrest specific 2)
- GINS3 (GINS complex subunit 3)
- HCRT (hypocretin neuropeptide precursor)
- HSP90B1 (heat shock protein 90 beta family member 1)
- IFNA2 (interferon alpha 2)
- ITFG2 (integrin alpha FG-GAP repeat containing 2)
- ITGB5 (integrin subunit beta 5)
- KAT7 (lysine acetyltransferase 7)
- KLHL35 (kelch like family member 35)
- KNL1 (kinetochore scaffold 1)
- MDN1 (midasin AAA ATPase 1)
- MIA2 (MIA SH3 domain ER export factor 2)
- MVB12B (multivesicular body subunit 12B)
- NEMP1 (nuclear envelope integral membrane protein 1)
- NFIB (nuclear factor I B)
- NOL7 (nucleolar protein 7)
- NRG1 (neuregulin 1)
- PAPPA2 (pappalysin 2)
- PATJ (PATJ crumbs cell polarity complex component)
- PLEKHM1 (pleckstrin homology and RUN domain containing M1)
- PRY (PTPN13 like Y-linked)
- PSIP1 (PC4 and SRSF1 interacting protein 1)
- RASA1 (RAS p21 protein activator 1)
- TJAP1 (tight junction associated protein 1)
- ULK2 (unc-51 like autophagy activating kinase 2)
- VPS72 (vacuolar protein sorting 72 homolog)
- ZXDB (zinc finger X-linked duplicated B)
- ZXDC (ZXD family zinc finger C)

Down-regulated or lower (145):
- ABO (ABO, alpha 1-3-N-acetylgalactosaminyltransferase and alpha 1-3-galactosyltransferase)
- ABR (ABR activator of RhoGEF and GTPase)
- ACADL (acyl-CoA dehydrogenase long chain)
- ACAT2 (acetyl-CoA acetyltransferase 2)
- ADAM5 (ADAM metallopeptidase domain 5 (pseudogene))
- ADCY2 (adenylate cyclase 2)
- ADCY9 (adenylate cyclase 9)
- ADM (adrenomedullin)
- ADSL (adenylosuccinate lyase)
- ADSS2 (adenylosuccinate synthase 2)
- AKAP13 (A-kinase anchoring protein 13)
- ALOX5AP (arachidonate 5-lipoxygenase activating protein)
- ANAPC5 (anaphase promoting complex subunit 5)
- ANXA11 (annexin A11)
- AP1S2 (adaptor related protein complex 1 subunit sigma 2)
- ARHGAP35 (Rho GTPase activating protein 35)
- ARHGEF17 (Rho guanine nucleotide exchange factor 17)
- ASB8 (ankyrin repeat and SOCS box containing 8)
- ASIC2 (acid sensing ion channel subunit 2)
- ATF7IP (activating transcription factor 7 interacting protein)
- ATG9A (autophagy related 9A)
- ATP2B1 (ATPase plasma membrane Ca2+ transporting 1)
- ATP2B2 (ATPase plasma membrane Ca2+ transporting 2)
- ATP2C1 (ATPase secretory pathway Ca2+ transporting 1)
- AVEN (apoptosis and caspase activation inhibitor)
- BCLAF1 (BCL2 associated transcription factor 1)
- C2CD5 (C2 calcium dependent domain containing 5)
- CAB39 (calcium binding protein 39)
- CACNB1 (calcium voltage-gated channel auxiliary subunit beta 1)
- CAMK2A (calcium/calmodulin dependent protein kinase II alpha)
- CAMK2B (calcium/calmodulin dependent protein kinase II beta)
- CASKIN2 (CASK interacting protein 2)
- CASP3 (caspase 3)
- CAV1 (caveolin 1)
- CCDC106 (coiled-coil domain containing 106)
- CCL5 (C-C motif chemokine ligand 5)
- CCNL1 (cyclin L1)
- CDHR1 (cadherin related family member 1)
- CDK16 (cyclin dependent kinase 16)
- CELP (carboxyl ester lipase pseudogene)
- CEP112 (centrosomal protein 112)
- CGGBP1 (CGG triplet repeat binding protein 1)
- CLUL1 (clusterin like 1)
- CMPK1 (cytidine/uridine monophosphate kinase 1)
- COPS8 (COP9 signalosome subunit 8)
- CPNE3 (copine 3)
- CREB3L1 (cAMP responsive element binding protein 3 like 1)
- CRLF2 (cytokine receptor like factor 2)
- CRLF3 (cytokine receptor like factor 3)
- CROCC (ciliary rootlet coiled-coil, rootletin)
- CRY2 (cryptochrome circadian regulator 2)
- CSGALNACT2 (chondroitin sulfate N-acetylgalactosaminyltransferase 2)
- CTNNA1 (catenin alpha 1)
- CXCR4 (C-X-C motif chemokine receptor 4)
- CYB561 (cytochrome b561)
- CYP1A1 (cytochrome P450 family 1 subfamily A member 1)
- CYP4A11 (cytochrome P450 family 4 subfamily A member 11)
- DBP (D-box binding PAR bZIP transcription factor)
- DCAF11 (DDB1 and CUL4 associated factor 11)
- DCBLD2 (discoidin, CUB and LCCL domain containing 2)
- DDX19A (DEAD-box helicase 19A)
- DLEC1 (DLEC1 cilia and flagella associated protein)
- DMP1 (dentin matrix acidic phosphoprotein 1)
- DNAJC2 (DnaJ heat shock protein family (Hsp40) member C2)
- DNAJC4 (DnaJ heat shock protein family (Hsp40) member C4)
- DOCK6 (dedicator of cytokinesis 6)
- DPYD (dihydropyrimidine dehydrogenase)
- DRD1 (dopamine receptor D1)
- DSCR4 (Down syndrome critical region 4)
- DTX2 (deltex E3 ubiquitin ligase 2)
- DTX3 (deltex E3 ubiquitin ligase 3)
- DUS2 (dihydrouridine synthase 2)
- DYNLT3 (dynein light chain Tctex-type 3)
- E2F2 (E2F transcription factor 2)
- EBF2 (EBF transcription factor 2)
- EBP (EBP cholestenol delta-isomerase)
- EHMT1 (euchromatic histone lysine methyltransferase 1)
- EN1 (engrailed homeobox 1)
- ERAP1 (endoplasmic reticulum aminopeptidase 1)
- FAM163A (family with sequence similarity 163 member A)
- FBXO9 (F-box protein 9)
- FFAR2 (free fatty acid receptor 2)
- FUBP1 (far upstream element binding protein 1)
- GAR1 (GAR1 ribonucleoprotein)
- GATA3 (GATA binding protein 3)
- GCLC (glutamate-cysteine ligase catalytic subunit)
- GJB3 (gap junction protein beta 3)
- GLUD1 (glutamate dehydrogenase 1)
- HGFAC (HGF activator)
- HLF (HLF transcription factor, PAR bZIP family member)
- HLTF (helicase like transcription factor)
- IL1R1 (interleukin 1 receptor type 1)
- INHBA (inhibin subunit beta A)
- INPP1 (inositol polyphosphate-1-phosphatase)
- ITCH (itchy E3 ubiquitin protein ligase)
- KAT8 (lysine acetyltransferase 8)
- KHDC4 (KH domain containing 4, pre-mRNA splicing factor)
- KRT5 (keratin 5)
- LAMA3 (laminin subunit alpha 3)
- LINC01558 (long intergenic non-protein coding RNA 1558)
- LSR (lipolysis stimulated lipoprotein receptor)
- MICALL1 (MICAL like 1)
- MINDY1 (MINDY lysine 48 deubiquitinase 1)
- NFE2L2 (NFE2 like bZIP transcription factor 2)
- NSUN6 (NOP2/Sun RNA methyltransferase 6)
- NUP93 (nucleoporin 93)
- OXA1L (OXA1L mitochondrial inner membrane insertase)
- P2RX2 (purinergic receptor P2X 2)
- PAK6 (p21 (RAC1) activated kinase 6)
- PGAP4 (post-GPI attachment to proteins GalNAc transferase 4)
- PGRMC1 (progesterone receptor membrane component 1)
- PHKB (phosphorylase kinase regulatory subunit beta)
- PIN1 (peptidylprolyl cis/trans isomerase, NIMA-interacting 1)
- POLR1HASP (POLR1H antisense, pseudogene)
- PRB1 (proline rich protein BstNI subfamily 1)
- PROM1 (prominin 1)
- PSME2 (proteasome activator subunit 2)
- PUM2 (pumilio RNA binding family member 2)
- RAB3GAP1 (RAB3 GTPase activating protein catalytic subunit 1)
- RALA (RAS like proto-oncogene A)
- RBM15B (RNA binding motif protein 15B)
- RETREG2 (reticulophagy regulator family member 2)
- RSRP1 (arginine and serine rich protein 1)
- RXYLT1 (ribitol xylosyltransferase 1)
- SASH3 (SAM and SH3 domain containing 3)
- SMNDC1 (survival motor neuron domain containing 1)
- SUGCT (succinyl-CoA:glutarate-CoA transferase)
- TSPAN4 (tetraspanin 4)
- WASHC4 (WASH complex subunit 4)
- WIPF2 (WAS/WASL interacting protein family member 2)
- ZNF148 (zinc finger protein 148)
- ZNF586 (zinc finger protein 586)
- ZNF783 (zinc finger protein 783)
- ZNF787 (zinc finger protein 787)
- ZNF79 (zinc finger protein 79)
- ZNF839 (zinc finger protein 839)
- ZNHIT2 (zinc finger HIT-type containing 2)
- ZNHIT3 (zinc finger HIT-type containing 3)
- ZNHIT6 (zinc finger HIT-type containing 6)
- ZP2 (zona pellucida glycoprotein 2)
- ZPBP (zona pellucida binding protein)
- ZSCAN12 (zinc finger and SCAN domain containing 12)
- ZSCAN16 (zinc finger and SCAN domain containing 16)
- ZYX (zyxin)
- ZZEF1 (zinc finger ZZ-type and EF-hand domain containing 1)
